Signature: SIRNA
Species: Homo sapiens
Database: PTMsigDB
Category: sites that change under a treatment, curated by PhosphoSitePlus

Proteins with sites that go up (4):
- CDKN1B (cyclin dependent kinase inhibitor 1B): T187 up; PMID 18305109, 16880511
- MAP2K1 (mitogen-activated protein kinase kinase 1): S298 up; PMID 18593598, 17667937
- POLR2A (RNA polymerase II subunit A): S1616 up; PMID 16735508, 15125840
- CHEK1 (checkpoint kinase 1): S317 up; PMID 17015476, 15282313

Proteins with sites that go down (7):
- ESR1 (estrogen receptor 1): S118 down; PMID 16452229, 16455819
- EIF4EBP1 (eukaryotic translation initiation factor 4E binding protein 1): T70 down; PMID 16339216, 18056483
- MCM2 (minichromosome maintenance complex component 2): S40 down; PMID 17062569, 18286467
- ARHGEF2 (Rho/Rac guanine nucleotide exchange factor 2): S885 down; PMID 20406887, 22072711
- BAD (BCL2 associated agonist of cell death): S75 down; PMID 16818649, 18246127, 18794113, 19154409
- RPS6 (ribosomal protein S6): S236 down; PMID 16339216, 18056483
- RB1 (RB transcriptional corepressor 1): S807 down; S811 down; PMID 18310074, 17045206
